Organism: Homo sapiens
Source: Enrichr library LINCS L1000 Chem Pert
Set type: genes differentially expressed after treatment with a drug or compound
Resource: https://clue.io/

Up-regulated or higher (109):
ABHD2, ACO2, ACOT9, ADCY2, ADH5, AK2, ALDH3A1, APOE, ARID1A, ASRGL1, ATAD2, ATP6V0A1, ATP6V0E1, BATF, BSPRY, C11orf71, C2CD2L, C5, C6orf62, CACNA1I, CALU, CAPRIN1, CBLL1, CCDC59, CCDC7,
CCL25, CCND1, CCT8, CDC14A, CDK19, CHRM3, CNMD, CPD, DCAF11, DERA, DICER1, DNAJC6, DPYSL4, DSG2, DTNA, EDA, EP400, EPS15, FBXL12, FBXO9, FKBP1A, FLJ42627, GAPDH, GAPVD1, GFAP,
GPR107, HAVCR1, HIGD1B, HIGD2A, HNRNPA3, HSP90B1, HSPH1, HUNK, HUS1, IGFBP1, IGHM, IL13RA1, IMPG1, ITGA2B, KDM4B, KERA, KIF18B, KLHL26, LMO4, MAP2K2, MEIS3P1, MELK, MT1G, MTMR7, NBR1,
NCR3, NOTCH1, NOX4, NOX5, NPM1, NPM3, NPTN, NR0B1, NR0B2, NREP, NTRK2, OR10H2, PAX4, PDGFRL, PHGDH, PLCE1, PRCP, PSG7, PSMA2, PSMA7, PTK2B, PTPRC, RAB11A, RAB2A, RAD50,
RENBP, RUNX3, TJAP1, TNFAIP8, UTP14A, WASHC3, XK, ZNF33B, ZNF586

Down-regulated or lower (94):
ABCD2 ABL1 ACO2 ADCY2 ADM AFM AGBL2 AICDA AKT3 ALDH7A1 ALDH9A1 ALDOA ALMS1 ARL3 ARMH3 ASB1 ASGR2 ASS1 ATF6 ATP2A3 ATP6V0E1 ATP6V1D ATXN7L1 B4GALT3 BABAM2
BAIAP3 BBS9 BCAT1 BRD4 C2 CACNB1 CALM1 CALM3 CAPNS1 CASP2 CASP3 CCDC144A CCL18 CCNT2 CCZ1 CD8B CHRNG CLEC1B CMKLR1 COPB2 COPS7A CPNE6 CYP1A1 CYP2A7 DCAF7
DDX3X DDX3Y DEPDC5 DLG3 DTNB EGFR EPHA3 EPHB1 ETV5 FAM184A FH GNAS GRAMD1C H2BC5 H2BC8 HCN2 IL6 INPP1 JMJD6 KIF14 KIT LYRM1 MAPKAPK2 METRN NUS1P3
OXA1L PCNX4 PIK3R4 POP4 PSME2 RAB11FIP2 RASA1 RECK RPA1 RPN1 RXYLT1 SIRAL2 SLC25A14 SLC75A1 STAT5B TP53BP1 TSPAN3 TWF2 ZSCAN2

Gene set: CPC010 HA1E 6H-BRD-A68065211-10.0
